Organism: Homo sapiens
Source: Harmonizome dataset DeepCoverMOA Drug Mechanisms of Action
Set type: drug perturbation
Association: gene-small molecule associations by differential expression of gene following small molecule perturbation
Measurement: protein expression by mass spectrometry

High expression (97):
MYH4 DHRS2 NALCN ABHD2 RNF4 FOSB SYT17 CCND3 ANKRD10 TGFB1I1 KIAA1210 CYBA EPC1 SYN1 CYP24A1 GINM1 SEPTIN4 ZNF160 ZNF766 ALPK3 GIN1 EPHA4 MSX1 ZNF136 DNLZ
CAV2 USP19 TACC3 PHPT1 PPP1R2B TP53 YAE1 NEIL3 LMX1B FGB PIP SKA3 FGF19 SUMO1 CDKN1A ZNF354B CHPF POLR3K ABCB1 GK5 CST6 PHLDA3 MT1X ADIPOR1 SYDE1
CYP51A1 F13A1 ZFHX4 SPICE1 CCDC85C SLC30A6 BAG3 DERPC HDIP1 PSMC1 TFAP4 MUC16 FAM110C ELFN1 ZNF3 TMEM64 SPEG STC2 PLEKHG2 MDM2 FUBP1 PIEZO2 ZNF729 ZNRD2 ZCCHC24
GEMIN6 STMN1 HIPK1 KMT5B ARL6IP6 BSN ERMARD VWA1 TROAP RND3 ZFAT CLU AK2 ZNF16 VIM PHLDB3 CKM CHCHD4 CD58 AEN BHLHA15 DCAF10

Low expression (100):
- MYL11 (myosin light chain 11)
- C5orf24 (chromosome 5 open reading frame 24)
- ATP6V0A1 (ATPase H+ transporting V0 subunit a1)
- DBNL (drebrin like)
- ETS2 (ETS proto-oncogene 2, transcription factor)
- RAD52 (RAD52 DNA repair protein)
- TRIM9 (tripartite motif containing 9)
- RNF145 (ring finger protein 145)
- JPT1 (Jupiter microtubule associated homolog 1)
- SH2B3 (SH2B adaptor protein 3)
- SCLT1 (sodium channel and clathrin linker 1)
- VCPKMT (valosin containing protein lysine methyltransferase)
- ZNF652 (zinc finger protein 652)
- FAR1 (fatty acyl-CoA reductase 1)
- ZNF628 (zinc finger protein 628)
- BRWD3 (bromodomain and WD repeat domain containing 3)
- B2M (beta-2-microglobulin)
- JDP2 (Jun dimerization protein 2)
- TMEM128 (transmembrane protein 128)
- FAM241A (family with sequence similarity 241 member A)
- ATE1 (arginyltransferase 1)
- XIRP1 (xin actin binding repeat containing 1)
- JARID2 (jumonji and AT-rich interaction domain containing 2)
- FURIN (furin, paired basic amino acid cleaving enzyme)
- HECW2 (HECT, C2 and WW domain containing E3 ubiquitin protein ligase 2)
- RBPJL (recombination signal binding protein for immunoglobulin kappa J region like)
- TSKU (tsukushi, small leucine rich proteoglycan)
- MEF2A (myocyte enhancer factor 2A)
- TRMT61A (tRNA methyltransferase 61A)
- PLIN2 (perilipin 2)
- DSTYK (dual serine/threonine and tyrosine protein kinase)
- ABTB2 (ankyrin repeat and BTB domain containing 2)
- PRDM4 (PR/SET domain 4)
- ZDHHC23 (zDHHC palmitoyltransferase 23)
- PDE7A (phosphodiesterase 7A)
- CYP2U1 (cytochrome P450 family 2 subfamily U member 1)
- ZNF444 (zinc finger protein 444)
- TMEM177 (transmembrane protein 177)
- ENPP5 (ectonucleotide pyrophosphatase/phosphodiesterase family member 5)
- TSPAN9 (tetraspanin 9)
- CCDC91 (coiled-coil domain containing 91)
- SLC4A3 (solute carrier family 4 member 3)
- SOCS2 (suppressor of cytokine signaling 2)
- SAMD12 (sterile alpha motif domain containing 12)
- KLHL29 (kelch like family member 29)
- NEU1 (neuraminidase 1)
- DUSP6 (dual specificity phosphatase 6)
- ZNF428 (zinc finger protein 428)
- ABLIM3 (actin binding LIM protein family member 3)
- FZD3 (frizzled class receptor 3)
- KIAA0232 (KIAA0232)
- MYH15 (myosin heavy chain 15)
- ADCK1 (aarF domain containing kinase 1)
- SCD (stearoyl-CoA desaturase)
- TMEM260 (transmembrane protein 260)
- OGFOD3 (2-oxoglutarate and iron dependent oxygenase domain containing 3)
- TACSTD2 (tumor associated calcium signal transducer 2)
- HBA1 (hemoglobin subunit alpha 1)
- TMEM39B (transmembrane protein 39B)
- REPS2 (RALBP1 associated Eps domain containing 2)
- COX16 (cytochrome c oxidase assembly factor COX16)
- NKAPD1 (NKAP domain containing 1)
- CIAO2B (cytosolic iron-sulfur assembly component 2B)
- CALB2 (calbindin 2)
- EMC10 (ER membrane protein complex subunit 10)
- ZNF669 (zinc finger protein 669)
- NBEA (neurobeachin)
- PDIA4 (protein disulfide isomerase family A member 4)
- CHAC1 (ChaC glutathione specific gamma-glutamylcyclotransferase 1)
- HNRNPR (heterogeneous nuclear ribonucleoprotein R)
- PARP16 (poly(ADP-ribose) polymerase family member 16)
- MED31 (mediator complex subunit 31)
- FBXL4 (F-box and leucine rich repeat protein 4)
- MST1R (macrophage stimulating 1 receptor)
- SNAP91 (synaptosome associated protein 91)
- HIPK2 (homeodomain interacting protein kinase 2)
- PLGRKT (plasminogen receptor with a C-terminal lysine)
- ZNF839 (zinc finger protein 839)
- ARG2 (arginase 2)
- ACY1 (aminoacylase 1)
- MRPL12 (mitochondrial ribosomal protein L12)
- EWSR1 (EWS RNA binding protein 1)
- NEK3 (NIMA related kinase 3)
- LMTK2 (lemur tail kinase 2)
- ATP6V0D1 (ATPase H+ transporting V0 subunit d1)
- NUDT12 (nudix hydrolase 12)
- MRPL16 (mitochondrial ribosomal protein L16)
- BCORL1 (BCL6 corepressor like 1)
- RAB3IP (RAB3A interacting protein)
- DNAJB9 (DnaJ heat shock protein family (Hsp40) member B9)
- RTN1 (reticulon 1)
- TAF4B (TATA-box binding protein associated factor 4b)
- REEP3 (receptor accessory protein 3)
- TMT1A (thiol methyltransferase 1A)
- VPS54 (VPS54 subunit of GARP complex)
- AGRN (agrin)
- AARS1 (alanyl-tRNA synthetase 1)
- CNTNAP1 (contactin associated protein 1)
- CREG1 (cellular repressor of E1A stimulated genes 1)
- BRK1 (BRICK1 subunit of SCAR/WAVE actin nucleating complex)

Set: Diethylstilbestrol
Link: https://pubchem.ncbi.nlm.nih.gov/compound/448537
